Gene set: Biochemical Fractionation Nuclei Chromatin-Associated GSE66478 3
Species: Homo sapiens
Database: Enrichr library RNAseq Automatic GEO Signatures Human
Study: GSE66478
Set type: genes differentially expressed between conditions of a GEO RNA-seq study

Up-regulated or higher (250):
DCDC2, H2BC12, NR6A1, RAB11FIP3, NEBL, BACH2, CCNY, PLLP, SNX29, TTC28, CYFIP1, PARP1, KLF12, ITPR1, SLC8A3, C2orf66, COL4A1, H3C10, EPB41, GFRA1, TUBA1A, TRIO, ACAP3, PRDX1, KIF1A,
H1-4, EEF2, ADAMTS3, NOMO2, JARID2, GTF3C1, CELF2, DIP2B, RP11-1415C14.3, NFIB, H2BC11, ROR1, SPPL2B, COX6A1, DNM1P47, TEAD1, PGRMC1, PPM1E, PSAT1, CAPN15, SAMD12, TMEM163, CDC42BPA, ATP11C, SLC35F1,
CERS6, ST6GALNAC3, ARHGAP32, IGF1R, PHB2, MED12L, APBA2, TLN1, AGAP1, NRSN1, CUX1, PTPRG, SASH1, RIMBP3C, MSN, RPA1, NCOA2, EXOC6B, AC023283.1, BICC1, UST, NDUFB11, H2AC19, KRT18P52, AC107982.4,
RASAL2, MBP, ANOS1, PGR, SH3PXD2B, FARP1, CPEB3, INPP4B, C1orf21, WASF3, CHCHD2, CDK6, FHOD3, SDK2, MGAT5, GAPDH, IGSF10, ARHGEF28, PDE10A, AKT3, H4C14, POLD1, TUBB, ABCC1, SLC4A4,
H2BC18, CTB-50L17.10, PARD3, HS6ST3, ATP8A1, PEBP1, ANKRD30BL, SFMBT2, H2AC4, FRZB, HS6ST2, MAP1B, HSPA1A, CPE, SRGAP2B, SMARCA1, PFKL, THRAP3, SETBP1, TRERF1, BBX, RNF150, CHST11, TMEM178B, DCLK1,
EFNA5, ATXN1, ADCY1, SMARCC1, NOC2L, FAF1, PTCH2, NRCAM, GULP1, TANC2, EPHB2, CLIC4, TUBB2B, EEF2K, TMTC1, JAK1, RPL8, C12orf57, PEG10, FOXP2, PPP6R2, CACNA2D1, C1QBP, MPP7, PTPRF,
HSPA1B, SNTB1, LIG1, PACS2, GRIP1, FNDC3B, SEPTIN9, RP11-849F2.7, SLC2A13, STK39, SOX5, CADM1, QKI, U2AF2, MAP7, PTPRD, PELI2, PPM1L, UBA1, TCF12, GNAQ, OVCH1, H3C14, ANP32E, USP11,
GSK3B, CASK, CAMK2D, PRKCA, H1-2, MAP4, H2AC13, HACD4, SH3PXD2A, NHS, H2BC5, EPHA3, GLRX5, KCNQ5, HIP1, NTN1, H4C4, ROBO1, TGFBR3, PI4KA, ACTN4, H2AC20, CSNK1G1, ALDOA, RP11-572P18.1,
IQGAP2, ARHGAP42, SH3RF3, THRB, KIF5C, H2AC6, H3C15, HS2ST1, VAT1, ZFHX3, PRKD1, PRKCB, HECW2, NFIA, RPL26, RAI14, LIMCH1, HNRNPH2, EZR, ASS1P9, H4C3, C1orf226, H3C2, PSD3, SRGAP2C,
MIF, MYO10, ADGRL3, PPP3CA, PLS3, H4C2, PPM1H, TNIK, FAM168A, ZNF148, RALGPS2, BNC2, MTMR3, MSI2, MYO5B, KLHL29, SKAP2, SCGN, MBNL2, APOL5, DTNA, CMTM4, B3GALT1, GALNT2, OSBPL8

Down-regulated or lower (250):
ABRAXAS1, AC092881.1, ACAP1, ADAMTS1, AMD1, AP4B1, APOL4, ARGLU1, ARMC7, ARRDC3, ATG12, BAMBI, BEST1, BTG1, BTN2A1, C6orf141, CBX8, CCDC142, CCDC174, CCDC59, CCDC66, CCDC82, CCNT2, CCT6A3P, CD302,
CDC37L1, CDKN2AIP, CEP95, CEPT1, CFB, CH17-472G23.2, CHRNG, CHTOP, CIITA, CITED2, CLK1, CLK4, CLN3, CLN5, COL10A1, CRBN, CREBZF, CXCR6, DDIT3, DDX20, DDX55, DGCR6, DRG2, DTWD1, DUSP6,
EBLN2, EED, EIF1, EPC1, ERVFRD-1, ERVK3-1, ETAA1, EXOSC8, FAM106A, FASTKD3, FAXDC2, FBXL5, FILIP1L, FSD2, FTH1P24, FTLP8, FUS, GADD45A, GCFC2, GEN1, GLIPR1, GLT8D1, GORAB, GPR151, GPR18,
GPR183, GPR22, GZF1, HES1, HNRNPA1L2, HSP90B2P, HSPD1P11, HTR2B, IFRD1, INTS6, IRAK1BP1, IRF1, ISCU, ISL2, JMJD4, KANSL2, KCNJ13, KDELR3, KIAA1586, KLHL21, KRT18P31, L3HYPDH, LCMT2, LEAP2, LEMD2,
LIN37, LINC00680, LOC102724594, LPAR6, LPCAT4, LRIG3, LUC7L, MAT2A, MBIP, MCRIP2, MED17, METTL23, MEX3C, MKRN3, MRPL46, MYC, MYLIP, MYNN, NABP1, NAGK, NDUFAF5, NEXN, NFKBIA, NFKBID, NFKBIZ,
NOP58, NSRP1, OARD1, ORC6, OTUD4, PCF11, PCSK7, PDSS1, PHF12, PIM3, PKDCC, PLK2, PLK4, POC5, POLL, PPP1R10, PPRC1, PRMT2IP, PRPF38B, PSG4, RABGGTB, RGS16, RGS2, RHBDD3, RND3,
RNF216P1, RP11-288K12.1, RP11-437B10.1, RP11-575G13.2, RP5-1065J22.4, RPAIN, RPEP4, RPL22L1, RSRC2, SAT1, SEPTIN1, SGK1, SHLD3, SLC15A4, SLC22A5, SLC25A19, SMAD6, SPRY1, SPRY2, SPRYD4, SRSF2, SRSF7, STK16, TADA1, TAF1D,
TARBP2, TAS2R30, TBX18, TBX2, TBX3, TCERG1, THUMPD2, TIGD1, TIPARP, TM2D3, TOE1, TRA2B, TRIM11, TRNAU1AP, TSLIG3C, TTC14, TUBE1, TYW5, UBAP1L, UHRF2, VDAC1P8, WASH5P, WEE1, WTAP, YAF2,
YPEL4, ZBED5, ZBTB14, ZBTB32, ZBTB48, ZCCHC8, ZCCHC9, ZDHHC6, ZFAND5, ZFP82, ZNF133, ZNF134, ZNF175, ZNF181, ZNF184, ZNF200, ZNF202, ZNF222, ZNF223, ZNF225, ZNF226, ZNF230, ZNF263, ZNF268, ZNF274,
ZNF302, ZNF317, ZNF419, ZNF45, ZNF503, ZNF542P, ZNF549, ZNF557, ZNF567, ZNF594, ZNF606, ZNF607, ZNF639, ZNF658, ZNF689, ZNF7, ZNF776, ZNF792, ZNF799, ZNG1A, ZNG1B, ZNG1C, ZNG1E, ZNG1F, ZSCAN26
